# LJP005 MCF7 24H-withaferin-a-3.33

Organism: Homo sapiens
Source: Enrichr library LINCS L1000 Chem Pert
Set type: genes differentially expressed after treatment with a drug or compound
Resource: https://clue.io/

Up-regulated or higher (132):
AAK1, ABHD4, ACKR1, ADAMTS1, ADM, AKAP8L, AKR1C1, AKR1C2, ARC, ARID4B, ATF3, ATXN1, BEX1, BHLHE40, BIN1, CCN1, CCN2, CLU, COL9A3, CRISPLD2, CTH, CTSA, CYLD, DDIT3, DNAJB1,
DNAJB2, DNAJC6, DUSP1, DUSP3, DUSP5, EGR1, ELL2, EMP1, ETV5, EXOSC4, F2RL1, FHL2, FN1, FOS, FOSL1, FOSL2, GADD45A, GADD45B, GEM, GPRC5A, HBEGF, HIP1, HMOX1, HSPA6, IDS,
IFRD1, IL1R2, IL6R, ISG20, JUNB, KCTD5, KDM3A, KHDC4, KLF10, KLF4, KLHL24, KLK6, KRT34, KRT6A, LAMB3, LAMC2, LDLR, MAFF, MAFG, MAP1B, MAP1LC3B, MCOLN1, ME1, MIR22HG, MT1M,
MXI1, MYLK, MYO10, NCAM1, NDRG1, NEU1, NFIL3, NPC1, NR4A1, NR4A3, P4HA2, PDE2A, PDGFA, PEA15, PENK, PHGDH, PLAU, PPP1R15A, PRNP, PXDC1, RAD9A, RAMP1, RBKS, RHOF, RIOK3,
RIT1, RND3, RNMT, RRAGD, S100P, SAT1, SCD, SCRG1, SERPINI1, SFN, SIK1, SLC7A11, SNAP25, SNX11, SPP1, SQSTM1, SRGN, ST3GAL1, STXBP1, SYNE1, TAC1, TBX3, TGFA, TIPARP, TRIB1,
TUFT1, TXNL4B, UBXN7, VPS37B, WIF1, ZNF165, ZNF292

Down-regulated or lower (113):
- SULF1 (sulfatase 1)
- C1QBP (complement C1q binding protein)
- RFX5 (regulatory factor X5)
- BDH1 (3-hydroxybutyrate dehydrogenase 1)
- C2CD5 (C2 calcium dependent domain containing 5)
- XBP1 (X-box binding protein 1)
- TACSTD2 (tumor associated calcium signal transducer 2)
- LOXL1 (lysyl oxidase like 1)
- ANP32A (acidic nuclear phosphoprotein 32 family member A)
- RRM2 (ribonucleotide reductase regulatory subunit M2)
- ARHGDIB (Rho GDP dissociation inhibitor beta)
- MXRA5 (matrix remodeling associated 5)
- DCT (dopachrome tautomerase)
- NPY1R (neuropeptide Y receptor Y1)
- CDH3 (cadherin 3)
- GAS1 (growth arrest specific 1)
- VTCN1 (V-set domain containing T cell activation inhibitor 1)
- NR2F2 (nuclear receptor subfamily 2 group F member 2)
- PLK1 (polo like kinase 1)
- CDC20 (cell division cycle 20)
- FEN1 (flap structure-specific endonuclease 1)
- CYB5A (cytochrome b5 type A)
- YWHAE (tyrosine 3-monooxygenase/tryptophan 5-monooxygenase activation protein epsilon)
- ALDH7A1 (aldehyde dehydrogenase 7 family member A1)
- MCM2 (minichromosome maintenance complex component 2)
- RIOX1 (ribosomal oxygenase 1)
- RUVBL1 (RuvB like AAA ATPase 1)
- ESR1 (estrogen receptor 1)
- MYB (MYB proto-oncogene, transcription factor)
- TFF1 (trefoil factor 1)
- IGFBP2 (insulin like growth factor binding protein 2)
- TYMS (thymidylate synthetase)
- TIMELESS (timeless circadian regulator)
- RRS1 (regulator of ribosome synthesis 1)
- NAT1 (N-acetyltransferase 1)
- IMPDH2 (inosine monophosphate dehydrogenase 2)
- LRIG1 (leucine rich repeats and immunoglobulin like domains 1)
- LAMB1 (laminin subunit beta 1)
- CKAP4 (cytoskeleton associated protein 4)
- BIRC5 (baculoviral IAP repeat containing 5)
- OLFM4 (olfactomedin 4)
- PRODH (proline dehydrogenase 1)
- SMAD1 (SMAD family member 1)
- SYNCRIP (synaptotagmin binding cytoplasmic RNA interacting protein)
- RRAGA (Ras related GTP binding A)
- CA12 (carbonic anhydrase 12)
- PBX1 (PBX homeobox 1)
- HELLS (helicase, lymphoid specific)
- SERPINB9 (serpin family B member 9)
- PVALB (parvalbumin)
- PXDN (peroxidasin)
- MAD2L1 (mitotic arrest deficient 2 like 1)
- PSIP1 (PC4 and SRSF1 interacting protein 1)
- AURKA (aurora kinase A)
- TUBA1A (tubulin alpha 1a)
- CCNA2 (cyclin A2)
- TNS3 (tensin 3)
- STS (steroid sulfatase)
- MRPL15 (mitochondrial ribosomal protein L15)
- MYH10 (myosin heavy chain 10)
- DLGAP5 (DLG associated protein 5)
- ARMCX2 (armadillo repeat containing X-linked 2)
- TRMT5 (tRNA methyltransferase 5)
- HMG20B (high mobility group 20B)
- CDK1 (cyclin dependent kinase 1)
- LSM6 (LSM6 homolog, U6 small nuclear RNA and mRNA degradation associated)
- NMU (neuromedin U)
- PDE4B (phosphodiesterase 4B)
- GABRP (gamma-aminobutyric acid type A receptor subunit pi)
- GINS1 (GINS complex subunit 1)
- PAICS (phosphoribosylaminoimidazole carboxylase and phosphoribosylaminoimidazolesuccinocarboxamide synthase)
- IGFBP4 (insulin like growth factor binding protein 4)
- MCM3 (minichromosome maintenance complex component 3)
- TOP2A (DNA topoisomerase II alpha)
- LYPLA1 (lysophospholipase 1)
- MCM4 (minichromosome maintenance complex component 4)
- NFIB (nuclear factor I B)
- SEPHS1 (selenophosphate synthetase 1)
- CCNB2 (cyclin B2)
- SERPINA1 (serpin family A member 1)
- PCLAF (PCNA clamp associated factor)
- TNFSF10 (TNF superfamily member 10)
- SERBP1 (SERPINE1 mRNA binding protein 1)
- NHERF1 (NHERF family PDZ scaffold protein 1)
- RAB25 (RAB25, member RAS oncogene family)
- ACTB (actin beta)
- LMNB1 (lamin B1)
- MTHFD1 (methylenetetrahydrofolate dehydrogenase, cyclohydrolase and formyltetrahydrofolate synthetase 1)
- DUT (deoxyuridine triphosphatase)
- EVL (Enah/Vasp-like)
- HMGN3 (high mobility group nucleosomal binding domain 3)
- GJA1 (gap junction protein alpha 1)
- DNAJA3 (DnaJ heat shock protein family (Hsp40) member A3)
- ESPL1 (extra spindle pole bodies like 1, separase)
- FARP1 (FERM, ARH/RhoGEF and pleckstrin domain protein 1)
- NTS (neurotensin)
- HNMT (histamine N-methyltransferase)
- RFC3 (replication factor C subunit 3)
- TUBB (tubulin beta class I)
- NNT (nicotinamide nucleotide transhydrogenase)
- NEK2 (NIMA related kinase 2)
- NUP85 (nucleoporin 85)
- TMPO (thymopoietin)
- PCNA (proliferating cell nuclear antigen)
- MGP (matrix Gla protein)
- KIF20A (kinesin family member 20A)
- TCF3 (transcription factor 3)
- PRSS23 (serine protease 23)
- CILP (cartilage intermediate layer protein)
- RGCC (regulator of cell cycle)
- GTF3A (general transcription factor IIIA)
- SOX4 (SRY-box transcription factor 4)
- FBP1 (fructose-bisphosphatase 1)
